Organism: Homo sapiens
Source: Harmonizome dataset Tahoe Therapeutics Tahoe 100M Perturbation Atlas
Set type: drug perturbation
Association: gene-drug perturbation associations by differential expression of gene following drug perturbation
Measurement: gene expression by RNA-seq

Increased expression (100):
ROBO2, PLEC, NKD1, MGAT5, HDAC4, NAV2, GBE1, ATXN1, MYH9, ITPR2, EEF2, TNS3, EEF1A1, KRT8, ROBO1, TEAD1, AOPEP, ASPH, RERE, SLC2A1, ANLN, FYN, HIVEP2, ACTN4, HNRNPA1,
HNRNPA2B1, ABHD2, NFAT5, ESYT2, ARHGEF12, FLNA, NONO, SMAD3, TBC1D22A, HUWE1, CEMIP2, DSPP, USP9X, KDM6A, VGLL4, MACF1, WWOX, MSI2, AXIN2, SEPTIN9, OGT, ANO6, DCBLD2, PTPN14, YAP1,
HSPA8, TBL1XR1, CD46, DDX17, ZNF292, EEPD1, CMIP, RUNX1, TRIO, PRELID2, SFPQ, ETNK1, RICTOR, RNF43, EIF4B, MSN, HSD17B12, RPL3, BHLHE40, MINK1, RAD51B, EFNB2, SBF2, HSP90AA1, CTNND1,
ZNRF3, NUMA1, PKM, LMO7, KMT2C, PRPF8, LENG8, LPP, PPP6R3, LOC112694756, PTPRN2, LRCH1, ARHGAP32, SLC2A3, LRBA, DSCAM, SRRM2, MAN1A1, MED13, PGK1, BRWD3, PCM1, YEATS2, UBR4, WDFY2

Decreased expression (100):
- AKAP12 (A-kinase anchoring protein 12)
- TMSB10 (thymosin beta 10)
- HSPA5 (heat shock protein family A (Hsp70) member 5)
- CCND1 (cyclin D1)
- CDK6 (cyclin dependent kinase 6)
- LOC102724023 (glutamine amidotransferase class 1 domain containing 3B)
- RPS3 (ribosomal protein S3)
- PTMA (prothymosin alpha)
- IARS1 (isoleucyl-tRNA synthetase 1)
- MTHFD1L (methylenetetrahydrofolate dehydrogenase (NADP+ dependent) 1 like)
- HSP90B1 (heat shock protein 90 beta family member 1)
- RBM25 (RNA binding motif protein 25)
- CDH13 (cadherin 13)
- GARS1 (glycyl-tRNA synthetase 1)
- EIF1 (eukaryotic translation initiation factor 1)
- RPS6 (ribosomal protein S6)
- TPM4 (tropomyosin 4)
- SLC38A1 (solute carrier family 38 member 1)
- VCL (vinculin)
- TOP2A (DNA topoisomerase II alpha)
- RPS24 (ribosomal protein S24)
- MT2A (metallothionein 2A)
- UGGT2 (UDP-glucose glycoprotein glucosyltransferase 2)
- EIF5B (eukaryotic translation initiation factor 5B)
- TAF1D (TATA-box binding protein associated factor, RNA polymerase I subunit D)
- VIM (vimentin)
- RPL35A (ribosomal protein L35a)
- PERP (p53 apoptosis effector related to PMP22)
- NUCKS1 (nuclear casein kinase and cyclin dependent kinase substrate 1)
- RPL32 (ribosomal protein L32)
- RPS27A (ribosomal protein S27a)
- ACTG1 (actin gamma 1)
- DOCK9 (dedicator of cytokinesis 9)
- DUSP6 (dual specificity phosphatase 6)
- RPL31 (ribosomal protein L31)
- LARS1 (leucyl-tRNA synthetase 1)
- TPT1 (tumor protein, translationally-controlled 1)
- NUDT4 (nudix hydrolase 4)
- EIF4G3 (eukaryotic translation initiation factor 4 gamma 3)
- ARL6IP1 (ARL6 interacting reticulophagy regulator 1)
- ARF4 (ARF GTPase 4)
- RPL19 (ribosomal protein L19)
- KHDRBS1 (KH RNA binding domain containing, signal transduction associated 1)
- CANX (calnexin)
- RPL12 (ribosomal protein L12)
- RPLP2 (ribosomal protein lateral stalk subunit P2)
- SCD (stearoyl-CoA desaturase)
- FTL (ferritin light chain)
- RPS11 (ribosomal protein S11)
- RPLP1 (ribosomal protein lateral stalk subunit P1)
- RPS13 (ribosomal protein S13)
- DMGDH (dimethylglycine dehydrogenase)
- THOC2 (THO complex subunit 2)
- EIF2S2 (eukaryotic translation initiation factor 2 subunit beta)
- RPS19 (ribosomal protein S19)
- MT1X (metallothionein 1X)
- CTDSPL (CTD small phosphatase like)
- HP1BP3 (heterochromatin protein 1 binding protein 3)
- ASNS (asparagine synthetase (glutamine-hydrolyzing))
- RPL18 (ribosomal protein L18)
- IER3 (immediate early response 3)
- RPS21 (ribosomal protein S21)
- RSL1D1 (ribosomal L1 domain containing 1)
- RHOBTB3 (Rho related BTB domain containing 3)
- MYL12B (myosin light chain 12B)
- GCC2 (GRIP and coiled-coil domain containing 2)
- GCLC (glutamate-cysteine ligase catalytic subunit)
- ATF4 (activating transcription factor 4)
- DDX10 (DEAD-box helicase 10)
- SMARCC1 (SWI/SNF related BAF chromatin remodeling complex subunit C1)
- YWHAB (tyrosine 3-monooxygenase/tryptophan 5-monooxygenase activation protein beta)
- SOX4 (SRY-box transcription factor 4)
- DSTN (destrin, actin depolymerizing factor)
- GFPT1 (glutamine--fructose-6-phosphate transaminase 1)
- KPNB1 (karyopherin subunit beta 1)
- MYL12A (myosin light chain 12A)
- PDE4D (phosphodiesterase 4D)
- RPL27A (ribosomal protein L27a)
- CDK13 (cyclin dependent kinase 13)
- CLDN1 (claudin 1)
- S100A6 (S100 calcium binding protein A6)
- LIMS1 (LIM zinc finger domain containing 1)
- SKAP1 (src kinase associated phosphoprotein 1)
- SYT1 (synaptotagmin 1)
- RPS5 (ribosomal protein S5)
- APBB2 (amyloid beta precursor protein binding family B member 2)
- S100A11 (S100 calcium binding protein A11)
- PFN1 (profilin 1)
- ATRX (ATRX chromatin remodeler)
- RPL8 (ribosomal protein L8)
- SLC7A1 (solute carrier family 7 member 1)
- AIG1 (androgen induced 1)
- RPL36 (ribosomal protein L36)
- UBB (ubiquitin B)
- FUT8 (fucosyltransferase 8)
- COL8A1 (collagen type VIII alpha 1 chain)
- RPL34 (ribosomal protein L34)
- RPL11 (ribosomal protein L11)
- SMCO2 (single-pass membrane protein with coiled-coil domains 2)
- RPS29 (ribosomal protein S29)

Gene set: Ferulic acid_SW480
Ferulic acid perturbation in SW480 cell line (Tahoe Therapeutics)
